# Determining Ribosome-Associated Garsp278Ky 17-Burgess-004 GSE145000 1

Organism: Mus musculus
Source: Enrichr library RNAseq Automatic GEO Signatures Mouse
Set type: genes differentially expressed between conditions of a GEO RNA-seq study

Up-regulated or higher (250):
Acat1, Ache, Acly, Acot7, Actg1, Actr1a, Ahsa1, AI593442, Aldoa, Anxa2, Anxa4, Anxa6, Arf1, Arhgap36, Arhgdia, Arl8a, Asb8, Atp1b1, Atp5mc1, Atp5pb, Atp6v0e2, Atp6v1a, Atp6v1b2, Atp6v1c1, Atp6v1d,
Atp6v1e1, Atxn10, Bag3, Bcap31, Bcat1, Bcl6, Bean1, Bex2, Bnip3, Cab39, Cacybp, Calm1, Calm2, Camk2n2, Capn1, Capzb, Cd200, Cd59a, Cd99l2, Cdk5r2, Cend1, Cfl1, Chat, Clip3, Clta,
Cltc, Cops5, Cops7a, Cox7b, Cplx1, Crtac1, Csnk1d, Dctn2, Dctn5, Degs1, Disp2, Dmtn, Dnaja1, Dnaja2, Dnaja4, Dstn, Dtd1, Dync1li1, Dynll1, Ecel1, Ehd3, Elmod1, Elovl4, Endod1, Eno2,
Epdr1, Esyt1, Fbxo31, Fgf1, Fkbp3, Fkbp4, Flot1, Flot2, Rufy3, Gabarapl1, Gapdh, Gdi2, Gem, Glrb, Gm10123, Gng4, Grb2, Grina, Grsf1, Gucy1b1, H2az1, Hacd3, Hapln4, Hars1, Hmga1,
Hprt1, Hsp90aa1, Hspa8, Hspb1, Hspb8, Hspd1, Htr2a, Ifi27, Igsf21, Itgb1, Jun, Kcnab2, Kcnk3, Kif21a, Kif3a, Kifap3, Klc1, Klc2, Klhdc2, L1cam, Laptm4b, Ldhb, Lrp11, Lynx1, Maea,
Maged1, Magee1, Map1b, Map7d2, Mapk8ip2, Mapre3, Mcam, Mdh1, Mlf2, Mllt11, Morf4l2, Pfn2, Msn, Myl12b, Nap1l1, Nap1l3, Napa, Napg, Ndfip1, Ndrg4, Nell1, Nell2, Nicn1, Nkiras1, Nptn,
Nrbp1, Nrg1, Nsg1, Otub1, Pacsin1, Parm1, Pcbp3, Pcmt1, Pdhb, Pdia3, Pitpna, Pja1, Pja2, Pkm, Plekhb2, Pnkd, Ppia, Ppp2r1a, Prdx5, Prepl, Prkaca, Prkar1b, Prph, Psma2, Psmb2,
Psmb4, Psmd12, Rab11a, Rab3a, Rab7, Ran, Reep1, Reep5, Ret, Rgs4, Rit2, Rnf187, Rraga, Rtl8c, Rtn1, Rtn3, Scamp3, Sdcbp, Sec23a, Septin5, Sez6l, Spp1, Skp1, Slc10a4, Slc18a3,
Slc25a4, Slc29a4, Slc41a3, Slc5a7, Smap1, Snap25, Snap91, Sncg, Snrpn, Spock1, Ssx2ip, Stat3, Stip1, Stk32a, Stmn2, Sucla2, Sult4a1, Tbca, Tbcb, Tcf25, Tfg, Tmem179, Tmem230, Tmem9, Tmx2,
Tspyl1, Tspyl4, Tubb2a, Tubb3, Tubb5, Ubb, Ube2ql1, Ube2v1, Ublcp1, Uchl1, Usp14, Vamp1, Vapa, Vat1l, Vdac1, Vdac2, Vdac3, Vstm2a, Wbp2, Wfs1, Ypel5, Ywhab, Ywhag, Ywhah, Zwint

Down-regulated or lower (250):
4933427I04Rik, 5730480H06Rik, 9130230L23Rik, A330044P14RIK, Abhd18, AC182748.2, AC244694.1, Ccr9, Acss3, Adam12, Adamts9, Adgrv1, Adora3, Agbl2, Alyreffm1, Ap4e1, Apoc4, Arnt, Atg16l2, BC026585, BC106179, Bmal2, Bnip5, Brca2, Btbd16,
C1qb, Ca5b, Capn6, Casp4, Ccdc141, Ccdc77, Cd209c, Cd300a, Cd300lf, Cd33, Cd84, Cecr2, Ces2b, Cfap251, Cfap65, Cfap91, Cflar, Chmp4c, Cimip5, Cldn34c1, Cmah, Cntrl, Col27a1, Cpa6, Csf1r,
Cx3cr1, Cxcr2, Ahrr, Dcdc2c, Dhtkd1, Dnah7b, Dnmt3a, Dock10, Dot1l, Dtl, Dynlt1c, E030030I06Rik, E2f7, Eif2ak2, Elmod2, Epb42, F830016B08Rik, Fam227a, Fanca, Fat4, Fgd4, Flt1, Foxp2, Frmd4a, Fyco1,
Gbp5, GM10025, GM10038, GM10040, Gm10134, Gm10563, GM11027, Gm11960, Gm13323, Gm13722, Gm14226, Gm14735, Gm15185, Gm1604b, Gm16223, Gm17132, Gm17205, GM17420, Gm18716, Gm2011, Gm20589, GM20678, GM20699, Gm21009, Gm21244,
Gm29666, Gm37601, Gm42857, Gm44845, Gm4791, Gm5316, Gm5590, Gm57858, Gm6211, GM9864, Gm9964, Grik3, Grk1, Gsta3, Gucd1, Hacd1, Hectd2, Hhat, Hipk2, Hmcn1, Hmmr, Hsd3b2, Ifi203, Ikbkb, Il18rap,
Il5ra, Ino80d, Invs, Iqgap1, Itga4, Itgam, Katnip, Kcnk6, Kcnmb1, Kif24, Krit1, Lair1, Lpar6, Lpl, Ly86, Mbnl3, Mcmdc2, Mdga2, Mlip, Mlxipl, Mmp12, mt-Atp6, mt-Co1, mt-Co2, mt-Co3,
mt-Cytb, mt-Nd1, mt-Nd4, mt-Nd5, Mtrnr2l7, Myh6, Myo1b, Nav2, Ncf2, Nckap5, Ndnf, Neil3, Neurl3, Nopchap1, Nox4, Nrros, Nvl, Ocstamp, Odad1, Or12j5, Or1ab2, Or51ab3, Ovgp1, Pax6, Phkg1,
Pi15, Pign, Pirb, Pisd-ps2, Pld1, Pofut1, Polq, Pot1b, Ppp2r5a, Prkcq, Prl8a1, Psg16, Rdh1, Rmi2, Rnasel, Sag, RP23-417L14.6, Rrm1, Sbf2, Selplg, Senp1, Senp7, Setd4, Sgk3, Sh2d4a,
Siglech, Sik2, Skint4, Skint8, Slc12a8, Slc13a1, Slc38a6, Slc6a18, Slco1a4, Slfn9, Smpd4, Sp100, Stab1, Stard9, Ston2, Stxbp4, Styk1, Swt1, Tbc1d2, Tbx18, Tc2n, Tet2, Tmcc1, Tmem72, Tmprss11b,
Tnfrsf10b, Tnfrsf11a, Trak2, Trim12c, Tulp3, Tyms, Uggt2, Unc13b, Unc13d, Upb1, Usp53, Vmn1r58, Vwf, Zan, Zbtb37, Zbtb49, Zfp101, Zfp300, Zfp459, Zfp473, Zfp488, Zfp791, Zfp950, Zfp964, Zkscan3

Study: GSE145000
